(-)-MK-801-3081
Homo sapiens, Enrichr library Old CMAP

Set type: genes differentially expressed after treatment with a drug or compound
Resource: http://www.broadinstitute.org/cmap/

Up-regulated or higher (100):
FZR1, KCNAB1, ZXDB, ESR1, CPN2, CACNB4, UPF3A, RAB11FIP3, SYCP1, ABCB6, MMP1, RUNX1, SLC7A8, ANG, SIX3, SMPD2, MAP3K12, NTSR1, FBXO40, COLEC10, PRKCE, MTHFR, HPGDS, PIP, FSCN3,
FAM149A, NEBL, ADGRD2, ALOX5, CYP2U1, DNAH17, IFT140, SLC24A3, SEZ6L2, IHH, TK2, EFNB3, HOXA1, ZNF440, XCL1, CYP7B1, PTGER3, LRFN3, ZC3H7B, MAL, ZNF219, LILRB3, WWTR1, VSIG10, PKD2L2,
MAOA, ZNF177, BAZ2A, POM121L2, ELP1, SNAPC2, HCG4, RASGRF1, NCOR2, LMOD1, FSHB, SLC12A4, CUEDC1, TNS1, SVIL, PCP4, ABHD6, TBCD, KCNJ15, GRIA3, FAM120C, KLHL3, C11orf16, IQCC, CD59,
BUB1, RAB26, TCAF1, PTGIS, PLXNA2, CNGB3, LMTK1, IL37, AAMDC, ANK3, SIGLEC7, CDS2, DLC1, LRRN3, RBPMS, CD44, FST, BCL2, C4BPA, MUC3A, CD36, CLIP2, UBE2I, PHF7, AXIN1

Down-regulated or lower (100):
SHPK, LOC390940, GSTA4, CES3, MREG, BIRC3, ELP6, SLC7A2, PRKCZ, MRM1, QTRT1, RTL8A, TIAM2, PDE6C, PHACTR4, ZNF696, B4GALT2, ERN2, NSUN6, CLEC3B, ART1, PACC1, NPFFR1, LINC00260, DVL1,
COLQ, DEPTOR, PRMT7, CCDC9, TXLNG, GNG7, KIF24, MAGEB2, RAC3, PSG4, SCAI, ARMC7, LY6E, FBXL15, ST7L, LOC730101, TNFRSF13B, RRAGB, SNX15, RFTN1, KCNMB1, NABP2, SCG5, ALS2CL, TRAF1,
CYRIA, INO80D, KLRG1, PIK3C2B, ARHGAP10, SLC12A9, CFP, MPI, PLA2G7, EGR3, ZBED1, MINDY3, ANKRD55, ZNF225, TMEM140, H1-5, TRPV6, CYP17A1, SLC2A9, PDPR, TMC5, MCTP2, IGLV1-44, MYO1E, ITPKC,
CRYL1, MRTFB, SLC3A1, PMFBP1, DGKG, GATAD2A, IGLL3P, UBQLN4, TUBG2, BPHL, PCSK7, TPM3, PECR, STK25, SIGLEC15, TNRC6B, H3C8, RND1, ZNHIT2, UNC13B, LRRK1, RNF122, NCS1, STIMATE, THAP10
